Set: Allopurinol_NCI-H2030
Species: Homo sapiens
Database: Harmonizome dataset Tahoe Therapeutics Tahoe 100M Perturbation Atlas
Description: Allopurinol perturbation in NCI-H2030 cell line (Tahoe Therapeutics)
Set type: drug perturbation
Association: gene-drug perturbation associations by differential expression of gene following drug perturbation
Measurement: gene expression by RNA-seq

Increased expression (100):
HSP90AB1, EEF2, FTH1, ARIH1, TPM3, RPS4Y1, ERO1A, PPP1R15A, APP, P4HB, PPP3CA, PCBP2, POTEF, COPA, CMIP, SAMD4A, LPP, GLG1, MCL1, FLNB, CRIM1, ANKRD11, MACF1, CALR, HNRNPC,
WAC, RBM39, ACTN1, UBR5, CNOT1, BRD2, FMNL2, FLNA, DYNC1H1, GBE1, RBM25, HSP90B1, SFPQ, ZFAND3, PDIA6, UBASH3B, NPM1, IGFBP3, RAB7A, AKAP13, LDHA, HIVEP2, GOLGA4, MSN, CCNL1,
HSPA9, EXT1, WDR43, DNAJC5, EGFR, PUM1, SMOC1, ANXA1, PPP6R3, RICTOR, KTN1, BIRC6, PTK2, TPD52, BNIP3L, MYH9, ASXL1, NFAT5, HSPA8, MLLT10, EIF3A, SRSF5, FTO, MYOF, FNDC3B,
INO80, HNRNPDL, FAM168A, TRIO, YTHDC1, PSME4, CSDE1, RRP12, SUPT5H, PSMD14, DOCK5, SRP54, USP36, WIPF2, FOSB, DENND4A, SPTBN1, RBM8A, FOS, DSCAM, SF3B1, NOP58, ROBO2, AP1G1, OAZ1

Decreased expression (100):
MT2A, GRAMD1B, GAPDH, PDE4D, PM20D1, TMSB10, TFPI2, FTL, WWOX, RPS21, RPL19, RPLP1, TXNRD1, BIRC3, NNMT, RPS19, RPS8, VIM, SEMA3A, RPL35A, RPL23, RPL36, BICC1, RPS29, RPS27A,
TPT1, SEMA3C, RPS24, EFNA5, RPL30, HMGB1, HSPA5, RPS20, RAD51B, COXFA4L3, OSMR, ADGRG6, RPS5, RPL26, ATP5F1E, RPS23, CYP24A1, TFPI, RPL7, HDAC9, RPL8, TUBB, NCOA7, MKI67, RPL34,
RPS25, RPL4, S100A6, MYL12B, RPL38, BMP5, IMMP2L, LGALS1, ZNF804A, RFWD3, LANCL1, RPL23A, TOP2A, RPL9, RPL12, S100A10, RPL11, CENPF, RPL37, HSPD1, IGF1R, RPS16, PTP4A1, RPLP0, SLC38A2,
RPLP2, RPL28, KNL1, IER3, GNAS, ZNF292, FSTL5, HIF1A, RPL36AL, ROMO1, RPS15, ITFG1, NFE2L2, PRKN, RPL27, TTC28, RPS14, ITGB1, NUCKS1, BUB1, RSPO3, RTN4, SERF2, RACK1, FGG
